Gene list: CPC014 SKB 24H-s1122-10.0
Species: Homo sapiens
Database: Enrichr library LINCS L1000 Chem Pert
Set type: genes differentially expressed after treatment with a drug or compound
Resource: https://clue.io/

Up-regulated or higher (182):
ABCD3, ABCE1, ACAT2, ACOT9, ACOX1, ADCK2, ADCY9, ADRB3, AICDA, AK5, AKR1C1, ALDH1B1, ALDH3A1, ALDH3A2, AMDHD2, ANGEL2, ANKRD12, AP1S1, APAF1, APBB2, APMAP, APOE, ARHGAP28, ARHGEF6, ARL4C,
ARRB2, ART3, ASMTL, ASPH, ATF7IP, ATP2B4, ATP4B, ATP5PF, ATP6V0A2, ATP9B, ATRX, ATXN2L, AZGP1, B3GALT2, BABAM2, BAX, BBIP1, BEX4, BMP15, BNC2, BRCA1, C11orf71, C2orf68, C5, C6orf120,
CA12, CACNA1F, CACNA1I, CANT1, CASKIN2, CBFA2T2, CCDC59, CD36, CD40, CD68, CD81, CDADC1, CDC14B, CEP85, CERS4, CLCNKB, CLEC16A, CLN3, CMAS, CNOT4, COBLL1, COL1A1, CREBL2, CRYGB, CRYGC,
CTSS, CYB5R2, DAG1, DBH, DCAF11, DCTN5, DDX27, DHRS12, DIPK2B, DKK3, DLK2, DNPH1, DOCK9, DPT, DPY19L2P2, EHMT1, EIF4EBP1, ENPP1, EP300, EPS8L1, ESYT1, ETAA1, FAM182B, FAM224A, FBXO24,
FTSJ1, GABRP, GINS3, GNAQ, GOLGA1, GP2, GRIN1, GRWD1, GTSE1, GULP1, HCN2, HLA-DRA, HLX, HMGXB4, HUNK, HUS1, ICAM3, IL6ST, IMPG1, INF2, ING1, IQGAP1, KANSL1L, KCNH4, KCNQ1,
KDM6A, KIF14, KIF17, KLF9, KNOP1, LDB3, LDLR, LHFPL6, LMCD1, MAP3K4, MCUR1, MELK, MEST, MIF, MINDY1, MTF2, NALF2, NAXD, NOP14-AS1, NOX4, NR0B1, NUDCD3, P4HTM, PGM1, PLPP1,
PLXNA1, POGLUT2, PRCP, PRKCI, PROS1, PRPF18, PSMD4, PTK2, PTK2B, PXN, RNASEH2A, RPL18, SDHB, SEPTIN6, SIRT3, SKIC2, SMIM8, SPAG7, SQLE, SRPK3, TAF7L, TGFB2, TIPARP, TMEM230, TMEM97,
TRIM13, TRIM2, TWF2, UTP25, ZC3H7B, ZNF862, ZNF91

Down-regulated or lower (86):
- EHD1 (EH domain containing 1)
- APOBEC3G (apolipoprotein B mRNA editing enzyme catalytic subunit 3G)
- EIF4B (eukaryotic translation initiation factor 4B)
- CRYZ (crystallin zeta)
- ACVR1 (activin A receptor type 1)
- H3C3 (H3 clustered histone 3)
- HSD17B11 (hydroxysteroid 17-beta dehydrogenase 11)
- BTBD3 (BTB domain containing 3)
- MMP2 (matrix metallopeptidase 2)
- NPHS2 (NPHS2 stomatin family member, podocin)
- NR2F6 (nuclear receptor subfamily 2 group F member 6)
- GLRX3 (glutaredoxin 3)
- TAX1BP1 (Tax1 binding protein 1)
- BAHCC1 (BAH domain and coiled-coil containing 1)
- CALM1 (calmodulin 1)
- ARHGAP33 (Rho GTPase activating protein 33)
- MTDH (metadherin)
- TOX4 (TOX high mobility group box family member 4)
- ASMT (acetylserotonin O-methyltransferase)
- EBP (EBP cholestenol delta-isomerase)
- WSB1 (WD repeat and SOCS box containing 1)
- ATF4 (activating transcription factor 4)
- IL16 (interleukin 16)
- ASGR1 (asialoglycoprotein receptor 1)
- KBTBD2 (kelch repeat and BTB domain containing 2)
- NPHS1 (NPHS1 adhesion molecule, nephrin)
- HUS1 (HUS1 checkpoint clamp component)
- DNTTIP2 (deoxynucleotidyltransferase terminal interacting protein 2)
- PDHA1 (pyruvate dehydrogenase E1 subunit alpha 1)
- ATP9A (ATPase phospholipid transporting 9A)
- VIPAS39 (VPS33B interacting protein, apical-basolateral polarity regulator, spe-39 homolog)
- ACO2 (aconitase 2)
- TANK (TRAF family member associated NFKB activator)
- ANK2 (ankyrin 2)
- TPD52L2 (TPD52 like 2)
- CCDC81 (coiled-coil domain containing 81)
- BPHL (biphenyl hydrolase like)
- GRM4 (glutamate metabotropic receptor 4)
- DDX19A (DEAD-box helicase 19A)
- SULT1E1 (sulfotransferase family 1E member 1)
- EPRS1 (glutamyl-prolyl-tRNA synthetase 1)
- ALDH18A1 (aldehyde dehydrogenase 18 family member A1)
- HRH3 (histamine receptor H3)
- ATMIN (ATM interactor)
- ZXDC (ZXD family zinc finger C)
- IL22RA1 (interleukin 22 receptor subunit alpha 1)
- SHB (SH2 domain containing adaptor protein B)
- FNDC3A (fibronectin type III domain containing 3A)
- CAPRIN1 (cell cycle associated protein 1)
- LAGE3 (L antigen family member 3)
- KLF9 (KLF transcription factor 9)
- COX7A2 (cytochrome c oxidase subunit 7A2)
- CALML5 (calmodulin like 5)
- CHRNA6 (cholinergic receptor nicotinic alpha 6 subunit)
- BCR (BCR activator of RhoGEF and GTPase)
- HMGCR (3-hydroxy-3-methylglutaryl-CoA reductase)
- CYP2A7P1 (cytochrome P450 family 2 subfamily A member 7 pseudogene 1)
- DGCR6L (DiGeorge syndrome critical region gene 6 like)
- GABBR2 (gamma-aminobutyric acid type B receptor subunit 2)
- CDX1 (caudal type homeobox 1)
- KDM4A (lysine demethylase 4A)
- HK1 (hexokinase 1)
- RUVBL1 (RuvB like AAA ATPase 1)
- CAV2 (caveolin 2)
- CD55 (CD55 molecule (Cromer blood group))
- IMPDH1 (inosine monophosphate dehydrogenase 1)
- DGAT1 (diacylglycerol O-acyltransferase 1)
- AMD1 (adenosylmethionine decarboxylase 1)
- ADAM5 (ADAM metallopeptidase domain 5 (pseudogene))
- HS3ST3A1 (heparan sulfate-glucosamine 3-sulfotransferase 3A1)
- COPS2 (COP9 signalosome subunit 2)
- ARHGAP28 (Rho GTPase activating protein 28)
- PIK3C2B (phosphatidylinositol-4-phosphate 3-kinase catalytic subunit type 2 beta)
- BMP7 (bone morphogenetic protein 7)
- ANKRD12 (ankyrin repeat domain 12)
- JMJD7 (jumonji domain containing 7)
- GAPDH (glyceraldehyde-3-phosphate dehydrogenase)
- IFNA2 (interferon alpha 2)
- CDC45 (cell division cycle 45)
- EEF1D (eukaryotic translation elongation factor 1 delta)
- IFNA14 (interferon alpha 14)
- KCND3 (potassium voltage-gated channel subfamily D member 3)
- TUBB6 (tubulin beta 6 class V)
- AASDHPPT (aminoadipate-semialdehyde dehydrogenase-phosphopantetheinyl transferase)
- SCYL3 (SCY1 like pseudokinase 3)
- BAIAP3 (BAI1 associated protein 3)
